Set: CPC008 PC3 6H-ncgc00182361-01-10.0
Species: Homo sapiens
Database: Enrichr library LINCS L1000 Chem Pert
Set type: genes differentially expressed after treatment with a drug or compound
Resource: https://clue.io/

Up-regulated or higher (24):
- HLF (HLF transcription factor, PAR bZIP family member)
- IL17RC (interleukin 17 receptor C)
- DTL (denticleless E3 ubiquitin protein ligase adapter)
- PTK2B (protein tyrosine kinase 2 beta)
- HEBP1 (heme binding protein 1)
- MELK (maternal embryonic leucine zipper kinase)
- GOLGB1 (golgin B1)
- ALDOB (aldolase, fructose-bisphosphate B)
- BNC2 (basonuclin zinc finger protein 2)
- ERGIC3 (ERGIC and golgi 3)
- CLN3 (CLN3 lysosomal/endosomal transmembrane protein, battenin)
- ZNF586 (zinc finger protein 586)
- APEH (acylaminoacyl-peptide hydrolase)
- HLTF (helicase like transcription factor)
- EP300 (EP300 lysine acetyltransferase)
- HSPH1 (heat shock protein family H (Hsp110) member 1)
- IGHM (immunoglobulin heavy constant mu)
- ARIH1 (ariadne RBR E3 ubiquitin protein ligase 1)
- ERG (ETS transcription factor ERG)
- POLD4 (DNA polymerase delta 4, accessory subunit)
- DICER1 (dicer 1, ribonuclease III)
- SOX11 (SRY-box transcription factor 11)
- SYNGR3 (synaptogyrin 3)
- DDX31 (DEAD-box helicase 31)

Down-regulated or lower (10):
- APMAP (adipocyte plasma membrane associated protein)
- CTTN (cortactin)
- CDC14B (cell division cycle 14B)
- NR2E3 (nuclear receptor subfamily 2 group E member 3)
- TMEM230 (transmembrane protein 230)
- HBB (hemoglobin subunit beta)
- ARHGAP33 (Rho GTPase activating protein 33)
- TG (thyroglobulin)
- MVB12B (multivesicular body subunit 12B)
- DEFB1 (defensin beta 1)
